Gene list: dicycloverine-1983
Species: Homo sapiens
Database: Harmonizome dataset CMAP Signatures of Differentially Expressed Genes for Small Molecules
Set type: small molecule perturbation
Association: gene-small molecule associations by differential expression of gene following small molecule perturbation
Measurement: gene expression by microarray

Increased expression (98):
- TINF2 (TERF1 interacting nuclear factor 2)
- PIEZO1 (piezo type mechanosensitive ion channel component 1 (Er blood group))
- ONECUT2 (one cut homeobox 2)
- OVGP1 (oviductal glycoprotein 1)
- MT1H (metallothionein 1H)
- QTRT1 (queuine tRNA-ribosyltransferase catalytic subunit 1)
- KBTBD11 (kelch repeat and BTB domain containing 11)
- IGF1 (insulin like growth factor 1)
- ACOT11 (acyl-CoA thioesterase 11)
- MT1E (metallothionein 1E)
- BICRA (BRD4 interacting chromatin remodeling complex associated protein)
- HLA-DQB1 (major histocompatibility complex, class II, DQ beta 1)
- BTN3A2 (butyrophilin subfamily 3 member A2)
- PHC1 (polyhomeotic homolog 1)
- CTIF (cap binding complex dependent translation initiation factor)
- CBX6 (chromobox 6)
- BCL7C (BAF chromatin remodeling complex subunit BCL7C)
- EPHB2 (EPH receptor B2)
- SPG7 (SPG7 matrix AAA peptidase subunit, paraplegin)
- EMC1 (ER membrane protein complex subunit 1)
- MAP2K5 (mitogen-activated protein kinase kinase 5)
- PAM (peptidylglycine alpha-amidating monooxygenase)
- TMUB2 (transmembrane and ubiquitin like domain containing 2)
- TJP1 (tight junction protein 1)
- RUSF1 (RUS family member 1)
- ELK1 (ETS transcription factor ELK1)
- IGSF6 (immunoglobulin superfamily member 6)
- ZNF408 (zinc finger protein 408)
- CENPT (centromere protein T)
- SPDEF (SAM pointed domain containing ETS transcription factor)
- PHF24 (PHD finger protein 24)
- TJP2 (tight junction protein 2)
- AKAP13 (A-kinase anchoring protein 13)
- ASPH (aspartate beta-hydroxylase)
- RECQL5 (RecQ like helicase 5)
- CLCN7 (Cl-/H+ antiporter 7)
- PDLIM1 (PDZ and LIM domain 1)
- STX6 (syntaxin 6)
- BCL7A (BAF chromatin remodeling complex subunit BCL7A)
- POR (cytochrome p450 oxidoreductase)
- ATXN2 (ataxin 2)
- CD37 (CD37 molecule)
- TRABD (TraB domain containing)
- NAA80 (N-alpha-acetyltransferase 80, NatH catalytic subunit)
- PCSK7 (proprotein convertase subtilisin/kexin type 7)
- PRKAR1A (protein kinase cAMP-dependent type I regulatory subunit alpha)
- ADARB1 (adenosine deaminase RNA specific B1)
- PPP1R12B (protein phosphatase 1 regulatory subunit 12B)
- INTS1 (integrator complex subunit 1)
- G3BP2 (G3BP stress granule assembly factor 2)
- PI4KB (phosphatidylinositol 4-kinase beta)
- VAC14 (VAC14 component of PIKFYVE complex)
- FMOD (fibromodulin)
- ZFYVE9 (zinc finger FYVE-type containing 9)
- CEACAM5 (CEA cell adhesion molecule 5)
- PPIL2 (peptidylprolyl isomerase like 2)
- DIP2C (DIP2 acetate--CoA ligase C (putative))
- SUPT6H (SPT6 homolog, histone chaperone and transcription elongation factor)
- RPL31 (ribosomal protein L31)
- MT1F (metallothionein 1F)
- LRCH4 (leucine rich repeats and calponin homology domain containing 4)
- VPS13D (vacuolar protein sorting 13 homolog D)
- ZNF574 (zinc finger protein 574)
- MT1X (metallothionein 1X)
- TOR4A (torsin family 4 member A)
- GRK3 (G protein-coupled receptor kinase 3)
- CLCN6 (Cl-/H+ antiporter 6)
- MYL10 (myosin light chain 10)
- CPNE1 (copine 1)
- TERF2 (telomeric repeat binding factor 2)
- SEC31B (SEC31 homolog B, COPII component)
- THEM6 (thioesterase superfamily member 6)
- LBP (lipopolysaccharide binding protein)
- NCKIPSD (NCK interacting protein with SH3 domain)
- EPB41L2 (erythrocyte membrane protein band 4.1 like 2)
- MT2A (metallothionein 2A)
- MTMR3 (myotubularin related protein 3)
- ADAM8 (ADAM metallopeptidase domain 8)
- BAHCC1 (BAH domain and coiled-coil containing 1)
- FBXW7 (F-box and WD repeat domain containing 7)
- MTMR2 (myotubularin related protein 2)
- TCF7L1 (transcription factor 7 like 1)
- FLNB (filamin B)
- TRPC4AP (transient receptor potential cation channel subfamily C member 4 associated protein)
- STAR (steroidogenic acute regulatory protein)
- ZNF609 (zinc finger protein 609)
- MX1 (MX dynamin like GTPase 1)
- ZNF335 (zinc finger protein 335)
- WHR1 (winged helix repair factor 1)
- AP1G2 (adaptor related protein complex 1 subunit gamma 2)
- ENOX2 (ecto-NOX disulfide-thiol exchanger 2)
- MAGEB2 (MAGE family member B2)
- COG7 (component of oligomeric golgi complex 7)
- DIDO1 (death inducer-obliterator 1)
- TSC2 (TSC complex subunit 2)
- PIK3IP1 (phosphoinositide-3-kinase interacting protein 1)
- BMP15 (bone morphogenetic protein 15)
- HEMK1 (HemK methyltransferase 1, mitochondrial release factors N(5)-glutamine)

Decreased expression (99):
ZNF587, FYCO1, STIMATE, PARG, UGGT2, MYL12B, TOPORS, SRP9, ERF, BAG2, AIRIM, AGL, ERBIN, CCDC91, SFT2D2, RPS25, FBXO5, RAP1A, DCK, CLEC16A, DIXDC1, KCNK5, ABITRAM, CTNNBL1, TAOK1,
ORAI3, ZC3H12A, AHR, SLC50A1, MAGOHB, PCMTD2, CRY1, USP32, SETMAR, UBE2E3, CSNK1G3, RNF144A, GUSBP3, GTF3C5, DENND4A, IMPACT, SLC16A10, DDX46, B3GNT1, ABHD3, FBXW4, WRN, MYO19, UTP11, DMXL1,
ZNF211, SUCO, CRYBB2P1, SPRING1, TMA16, RBBP5, PRDM13, SKI, DNAJB14, TM7SF2, OCEL1, MPHOSPH8, NUP58, PRELID3B, SETD4, SATB1, RCL1, SELP, NAA50, SDHAF3, ACYP2, TRAIP, RPL26, INO80D, SELENOW,
KYAT1, FUBP3, DCLRE1B, TCTN2, NR1D2, MPP3, MIS18BP1, BCL10, UBE2O, H1-4, EIF1B, STAG1, PFKFB3, TRAC, AP1G1, CGRRF1, SDC4, KDM5C, DIP2A, NMD3, SPC25, LYZ, GDAP2, ZFP30
